Organism: Homo sapiens
Source: Enrichr library Gene Perturbations from GEO
Set type: genes differentially expressed after knockdown, knockout, mutation or overexpression of the named gene
Resource: http://www.ncbi.nlm.nih.gov/geo/

Up-regulated or higher (302):
ABLIM1, ADGRE5, AFF3, AKAP9, ALDH3B1, ALPK1, AMPH, ANKRD12, ANKRD26, ANKRD37, ANO2, ANO5, ANXA3, ANXA4, ARID4A, ARL6IP1, ASB9, ASPM, ASS1, ATF7IP2, ATL1, ATOSA, ATP2B4, AURKA, BLTP1,
BLVRB, BMP4, BMP5, CA8, CALHM5, CAV1, CAVIN2, CCDC88A, CCL26, CCNB1, CCNB2, CCNG2, CD109, CD70, CDA, CDC23, CDCA2, CDH13, CEL, CENPA, CENPE, CENPF, CEP112, CEP70, CHORDC1,
CKAP2, CKAP2L, CKS2, CLEC2B, CLGN, CLIC2, CNR1, CNTNAP1, COL5A2, CRABP2, CRISPLD1, CRY1, CTSL, CXADR, CXCL14, CYP24A1, CYP3A4, DBP, DDAH2, DEPDC1, DHRS3, DIPK1A, DLGAP5, DMXL2, DNAJB4,
DNAJB9, DOC2B, DOCK3, DPYSL5, DRC11, DRD1, DST, EDIL3, EEIG2, EIF2AK3, EMC2, EMC9, EPCAM, ERBB3, EXPH5, FAM230B, FBN1, FDXR, FLJ16171, FLJ25715, FLJ38894, FLJ44896, G2E3, GABARAPL1, GAL3ST4,
GALM, GALNT5, GAS2L3, GASK1B, GCC2, GLCCI1, GLDC, GLS, GOLGB1, GOLPH3L, GPR162, GPR173, GPRASP3, GPSM2, GSKIP, GUCY1A2, GYG2, HEATR5A, HERC3, HERPUD1, HMGCLL1, HMMR, HSPA1A, HSPA1B, HYLS1,
IDH1, IFIT1, IFT80, IGHD, INPP5J, INSIG2, ITGB4, IVNS1ABP, JAKMIP2, JMJD1C, JUP, KIF14, KIF18A, KIF23, KLHL24, KLHL4, KNL1, KTN1, L3MBTL4, LAMA2, LBH, LCE2B, LGALSL, LGR4, LGR5,
LHX9, LMO4, LOC100131581, LOC100288884, LRBA, LRMDA, LRRC49, LRRN1, MAMDC2, MAP1A, MATN2, MBNL2, MDGA2, MFSD6, MIR2110, MIS18BP1, MLLT11, MLLT3, MMP14, MPP7, MUC12, MYLK, MYOCD, NBEAL1, NEK2,
NRXN3, NUCB2, NUF2, NYNRIN, OLR1, OR7E19P, PAIP2B, PAK3, PDCD4, PDE5A, PDGFRL, PDK4, PDZK1, PER3, PGM1, PGM5, PGPEP1, PHIP, PIEZO2, PIK3C2A, PLA2R1, PLAC8, PLCD1, PLCE1, PLD1,
PLEKHA7, PLS3, PLXDC2, PNMA2, POLK, PPME1, PPP2R2B, PRICKLE1, PRKG1, PRR16, PRRT1, PSRC1, PTCH1, RAB5B, RALGPS2, RB1CC1, RBM47, RDH10, REEP1, RFX5, RHOBTB1, RTKN2, RUMY1, RUMY4, SBSPON,
SDC1, SDF2L1, SEL1L, SEMA3E, SENP7, SESN3, SGO2, SHCBP1, SHOC1, SKIC3, SLC17A5, SLC1A3, SLC25A21, SLC25A27, SLC2A12, SLC44A5, SLC6A16, SLC7A7, SORT1, SSC4D, STARD8, STBD1, STEAP1B, STK33, SUN2,
SYNC, SYT17, SYTL2, TAFA2, TAS2R10, TAX1BP1, TBC1D23, TCP11L2, TDRD5, TENM3, TEX9, TGIF1, TLCD4, TLR4, TM7SF3, TMCO4, TMEM255A, TMEM37, TMEM60, TMF1, TMSB4X, TMSB4XP6, TNNT2, TNS3, TOP2A,
TPR, TRIB2, TRIM16, TRIM16L, TRIM2, TRIM29, TRIP11, TROAP, TTK, UACA, UBE2H, UCP2, UGP2, UTRN, VPS13A, VPS13C, YPEL2, YPEL5, ZCCHC18, ZEB1, ZNF221, ZNF33A, ZNF404, ZNF503, ZNF75D,
ZNF860, ZSCAN31

Down-regulated or lower (298):
RBM14, H2BC20P, SEMA7A, SYP, VGLL3, RNF138, DHX33, PINX1, ST3GAL1, INO80, DAW1, SNORD42B, GPCPD1, UBASH3B, H2AC13, TIMM8A, SNORA29, SNORA9, COL6A3, ADCY10P1, CLMP, PDCD1LG2, LOC100129112, ENPP1, ANKRD13A,
RBSN, MYC, ZNF26, RRP12, THBS1, SERPINA1, DUSP7, UTP20, ZNF280C, S100A16, SNORD44, LEF1, MIR107, H2BC5, HBEGF, SNORD77, CD82, TNFRSF21, SNORD38B, RB1, ODAPH, KRTAP2-3, SNORA61, FOXD1, DNMBP,
CCN2, UBIAD1, VDR, GPR32, DGKI, CD274, DRG1, USP54, H4C15, SNORD30, METTL1, SLC43A3, H2AC20, SSTR4, H4C2, GNG11, TAS2R4, H2BC9, MMP9, SNORD102, SPDYE3, SNORD116-6, SNORD27, SNORA24, TTPAL,
H3C2, SUPT20HL2, TAS2R5, KRT79, LETM2, SNORD50B, FOLH1, FGF5, ZNF542P, GALNT4, SNORA3B, COL4A1, SNORD5, MMP13, SERBP1, PCDH7, SNORD74, SNORD58A, WDR4, PARGP1, USP12, PPIF, H4C8, H2BC4, KRT17,
FAM86C1P, ZNF354B, H2AC7, PPRC1, PTDSS1, RPF2, SERPINE1, LOC79160, DLG5-AS1, SNORD75, PP13004, H2AC12, CLUH, DDX55, ITGA2, SNORA44, TTC27, LAT, THADA, GLRX, ZNF407-AS1, TMEM154, CD68, PTHLH, SNORD22,
JUNB, ADGRG1, KRT34, PLAT, LOC100133299, CCDC59, SNORA75, SNORD116-29, CTPS1, LCE3D, PRKAB1, MCM2, WDR76, C19orf48P, RNU4-2, TGFBR2, SLCO2A1, OR7E35P, MCM6, PMM2, BEND3, GINS2, SPOCD1, H2BC21, H2BC12L,
NFATC2, ITGA6, LAMB3, ADGRL4, POTEB2, SNORD101, SNORA16A, H2BC12, DGCR8, PRNP, LIAS, KRT6C, CCNE2, EDN1, FDXACB1, SNHG17, MIR517C, PLEK2, SNORA1, WDR3, TMEM209, TPD52L2, H1-2, CA5BP1, SMAGP,
SNORD49B, CCDC15, ANAPC1P1, POLR1G, SNORD25, NOLC1, ESM1, TNC, H2AC21, H4C12, GAS5, GFPT2, SNHG12, H4C9, NOL6, KIAA1549L, SUSD4, TGM2, H2BC15, SLC9B2, ERVMER34-1, H3C1, SNORD14E, MON1A, RSL1D1,
TAFA1, ITPRIP, SNORD4B, PDLIM5, NAV3, JAG1, PTPN7, ANAPC10, LYPLA1, CHRNA9, SLC7A2, NRG3, H2AC14, SERINC5, EPG5, DTL, PAX8-AS1, SERPINB8, PTX3, H2BC14, CORO2B, ALKBH8, CYP4F11, LOC101928673, SNORD51,
EOLA2, BRD9, XRCC2, BLID, SNORD49A, SNORD1A, SNORD78, ITGB3, KRT32, KRT6A, H2AC15, PES1, SNORD76, IL2RB, SNORA74A, SNORD80, KRT33A, KRT75, CD44, H3C13, FGF1, PSG1, EMP1, C15orf40, SNORD12C,
H2BC7, NPAS2, MARS2, SNORA69, OR4Q3, TIPIN, UNG, SNORD45B, ISG20L2, SNORD59A, SF1, RGS4, LYN, H2AC4, SNORA6, ADAM19, CLVS2, H2BC11, NEMP2, DET1, SDC4, KRT17P5, H2AC6, SNORA13, EMG1,
LPXN, CCL20, LTF, GPR63, ADAMTS6, SERPINA3, CCDC86, LAMC2, H2AC18, SNORD52, SCG5, SMG8, TRIML2, LOC285847, SNORD59B, CTSE, SNORD36B, H1-4, SND1-IT1, DCLK1, MRTO4, C2orf42, NLRP3

Set: RB1 KD human GSE50532 sample 687
Study: GSE50532
